# CPC006 HCC515 24H-isoliquiritigenin-10.0

Organism: Homo sapiens
Source: Enrichr library LINCS L1000 Chem Pert
Set type: genes differentially expressed after treatment with a drug or compound
Resource: https://clue.io/

Up-regulated or higher (17):
RPAP1, ERLIN1, CLN3, KYAT3, ITGA2B, PCCB, SYNGR3, POLD4, PTK2B, CEP76, PMAIP1, BNC2, AKAP9, CDHR1, ALDOB, EP300, PMM2

Down-regulated or lower (9):
GM2A AKTIP ENPP4 XBP1 CRYZ IL22RA1 ZNF862 PUF60 ASAP3
